Organism: Homo sapiens
Source: Harmonizome dataset LINCS L1000 CMAP Signatures of Differentially Expressed Genes for Small Molecules
Set type: small molecule perturbation
Association: gene-small molecule associations by differential expression of gene following small molecule perturbation
Measurement: gene expression by L1000 assay

Increased expression (26):
1060P11.3, ARFIP2, CD163, CLIC4, CTSL, EPHA3, FKBP10, HMGA2, HMOX1, HSP90AA1, HSPA1A, LAPTM5, MAP7, MECOM, MT1M, NNMT, NRIP1, PCOLCE, PLA2G2A, PLOD2, RPS4Y1, S100A2, SH3TC1, SPTLC2, SRGN,
TM4SF1

Decreased expression (21):
ADH1B, AREG, CAV1, CAV2, CDC25B, CEACAM6, CITED2, CLU, FGF13, IGFBP5, NPY1R, PDZD8, RAB11FIP2, RAB31, RRM2, S100P, SERPINA1, SSR4, TCF7L2, TMSB15A, ZNF185

Gene set: BRD-A25337146_-666_SKB_24.0_h_10.0_um
